# CRCGN015_MCF10A.TP53.M_24H:J05

Organism: Homo sapiens
Source: Harmonizome dataset Carcinogenome Chemical Perturbation Carcinogenicity Signatures
Set type: small molecule perturbation
Association: gene-small molecule perturbation associations by differential expression of gene following small molecule perturbation
Measurement: gene expression by L1000 assay

vinyl toluene 33.32 um perturbation at 24 h in MCF10A.TP53.M (Carcinogenome)

Increased expression (14):
TSEN2 ABHD6 BLTP2 POLDIP2 MMP1 CDK19 CCNF LSM3 CCL2 NPR2 MKNK1 TMOD1 WNT16 RPAP2

Decreased expression (10):
- HMG20B (high mobility group 20B)
- TSPAN4 (tetraspanin 4)
- DSG2 (desmoglein 2)
- TXNDC9 (thioredoxin domain containing 9)
- DIPK1A (divergent protein kinase domain 1A)
- SLC7A5 (solute carrier family 7 member 5)
- ISOC1 (isochorismatase domain containing 1)
- MSN (moesin)
- MAP4K4 (mitogen-activated protein kinase kinase kinase kinase 4)
- KRT14 (keratin 14)
